Gene set: Estrogen-Receptor Mdm2 Inhibition Cdk4 GSE140758 7
Species: Homo sapiens
Database: Enrichr library RNAseq Automatic GEO Signatures Human
Study: GSE140758
Set type: genes differentially expressed between conditions of a GEO RNA-seq study

Up-regulated or higher (250):
HSPA4L, CDKN1A, EIF5, EEIG1, FAM25A, EDA2R, RP11-611O2.3, BAX, CAPZB, CCND3, PRR13, GSTM3, TMEM164, KRT18, BTBD19, GSN, PMP22, ELF3, FUT8, PHLDA1, SERPINF1, SCD5, MAGED2, PCDHAC2, ENPP5,
MSRB1, IKBIP, FOS, KRT19, WDR26, REEP1, BAG3, KDM4B, NT5E, SH3BP5, DCAF10, KRT15, KIAA0513, LACTB, RASGRP1, GDNF, CASTOR3P, IER3, FOSB, ITGB6, AEN, RHOC, TIGAR, KRT8, HES2,
RHOB, DHRS2, SLC17A5, LASP1, POLD4, AP000769.1, SLC39A8, TUBB6, CFAP44, SESN3, ABHD2, ADAMTS19, CLEC3A, SHC4, XBP1, FAXDC2, TAX1BP3, MIMS2, SULF2, POTEI, DYNLT3, GPRC5A, SESN1, CCND1, PROM2,
ADCY1, HSPH1, MARCKSL1, PKM, TOM1L2, NECAB1, SH3BGRL, NACC2, HSPA1B, MT-ATP6, ID3, NAA40, PPM1D, MICA, TUBA1A, CACNG4, ZFP36, RAB26, SPATA18, JAK1, KRT80, ARF3, DDR1, FAT1, FHL2,
RPS27L, CD59, SLC12A4, DKK1, CHPF, MT-ND6, ANK1, ZMAT3, SLC35C1, SPR, NPY1R, PIK3IP1, MBOAT7, KCNK6, NADSYN1, EME2, MICB, GPR87, TUBB3, MXD1, CCN1, KRT37, PFKFB3, PRSS22, OGFRL1,
RAB29, DOCK10, CROT, UGDH, LPCAT1, TRIM16, GASK1B, PRICKLE2, MT-CO1, GLUL, BSCL2, WSB1, HSP90AB1, CSRP1, EHD1, DNAJA1, GGA2, SH3YL1, SLC6A6, BZW1, LIPH, ACTA2, UCP2, RRM2B, BTG2,
SLC25A24, CLU, ATP6V0E1, NKAIN1, GTF2IP4, ACKR3, S100A10, KIFC2, ANXA2, IER5, LMCD1, H2AC18, CALCOCO1, PMEPA1, GOLGA8B, XG, TM7SF2, LXN, EGR1, ADAMTS9, ANXA9, SCN1B, VMP1, MMP24OS, SYTL5,
ITGB5, SFXN2, PLXNB1, BCAS1, WIPI1, SUMF1, PAPSS2, OSGIN1, ADIRF, AMDHD2, MPZL2, CTSA, GDF15, PLK2, SLC12A2, RAB43, EZR, HSPA1A, COL12A1, KRT13, JAK2, MDM2, CCDC78, FOXC1, MT-ND5,
EPS8L2, MACC1, TSPAN31, FXYD3, MGAT4A, MCCC2, MAP6D1, DUSP3, RAB31, RHOD, DOCK8, TP53I3, PIK3R1, ABAT, SDF2, RET, DOCK1, MT-ND1, MAGED1, MFSD1, PPP1R3B, YPEL5, STC1, HSPB8, MTRNR2L1,
STC2, G6PD, GRN, TNFRSF12A, CES4A, CATSPERG, EFR3B, TP53INP1, ESPN, SEMA3C, TIMP1, CCNG1, TMEM64, SERPINA3, MTRNR2L12, SYNJ2, CA12, OLFML3, PHLDA3, FDXR, KIF3C, FAS, SEMA3B, NCOA4, AL513122.2

Down-regulated or lower (250):
AARS1, AC013461.1, ADM2, ALDH1L2, ALDH3B2, AMIGO2, ANLN, ANP32B, ANP32E, APOBEC3B, ARHGAP11A, ARHGAP11B, ARL6IP1, ASF1B, ASNS, ASPM, ASS1, ATAD2, ATF4, ATP2C2, AURKA, AURKB, BARD1, BIRC5, BRCA1,
BRIP1, BUB1, BUB1B, C21orf58, CARS1, CBS, CBX5, CCNA2, CCNB1, CCNB2, CCNF, CDC20, CDC25B, CDC25C, CDC45, CDC6, CDCA2, CDCA3, CDCA5, CDCA7, CDCA8, CDK1, CDK5RAP2, CDKN3, CDT1,
CDV3, CEBPB, CEBPG, CENPA, CENPE, CENPF, CENPK, CENPN, CENPU, CEP55, CHEK1, CIT, CKAP2L, CKS1B, CLGN, CLIC4, CTSV, DEK, DEPDC1, DEPDC1B, DHFR, DHTKD1, DLGAP5, DMGDH, DNAJC9,
DNMT1, DTYMK, DUT, E2F1, ECT2, EIF1, EIF4EBP1, ENPP1, EPRS1, ERCC6L, ESPL1, EXO1, FANCA, FANCD2, FANCI, FBXO5, FEN1, FOXM1, FZD4, GARS1, GAS2L3, GGH, GINS2, GPSM2, GPT2,
GTPBP2, GTSE1, H1-0, H1-10, H2AC25, H2AX, H2AZ1, H3-3B, HAX1, HIRIP3, HJURP, HMGB1, HMGB2, HMGB3, HMMR, HNRNPR, IARS1, INCENP, IQGAP3, KIF11, KIF14, KIF15, KIF18A, KIF18B, KIF20A,
KIF20B, KIF22, KIF23, KIF2C, KIF4A, KIFC1, KNL1, KNSTRN, KPNA2, LMNB1, LONP1, MAD2L1, MARS1, MCM10, MCM2, MCM3, MCM7, MELK, MKI67, MND1, MT2A, MTHFD1L, MTHFD2, MXD3, MYBL2,
NCAPD2, NCAPG, NCAPG2, NCAPH, NDC80, NDE1, NEIL3, NEK2, NSD2, NUF2, NUPR1, NUSAP1, OSBPL6, PBK, PCK2, PCLAF, PHGDH, PIF1, PIMREG, PKMYT1, PLEKHH2, PLK1, PLK4, POC1A, POLE,
POLQ, PPM1E, PPM1K, PRC1, PRIM1, PRR11, PSPH, PSRC1, PTTG1, RACGAP1, RAD21, RAD51AP1, RAD54L, RCC2, RCN1, RECQL4, RFC2, RFC3, RP11-673C5.1, RRM1, RRM2, RUMY1, RUMY2, RUMY4, SACK1D,
SAPCD2, SARS1, SGO1, SGO2, SHCBP1, SHMT2, SKA2, SKA3, SLC1A4, SLC1A5, SLC3A2, SLC43A1, SLC6A9, SLC7A1, SLC7A11, SLC7A5, SMC3, SMC4, SPAG5, SPC25, SPDL1, STIL, STMN1, SUN2, TACC3,
TARS1, TCEA1, TICRR, TIMELESS, TK1, TMPO, TOP2A, TPX2, TRIB3, TRIP13, TROAP, TSKU, TTK, TUBA1B, TYMS, UBE2C, UBE2S, UBE2T, UHRF1, WARS1, WDR62, XPOT, YARS1, ZFAND1, ZWINT
